TAOK3 knockdown 96h A549
Homo sapiens, Enrichr library L1000 Kinase and GPCR Perturbations

Set type: genes differentially expressed after knockdown, knockout, mutation or overexpression of the named gene
Resource: https://clue.io/

Up-regulated or higher (300):
PRKAA1, USP34, INTS1, SNRPN, WNT2B, TRPM1, OR6A2, H1-1, ADAMTS2, IFNA6, DLX4, DAB1, MYOZ3, FGF6, ZNF142, ZFTRAF1, IL17A, ZNF391, NOS2, MAGIX, SUGP1, APC, CRTC1, SNAPC4, DNASE1L2,
URB1, BAZ2A, LIMK2, TOP3B, MYL9, ATP13A2, DGCR8, ZNF79, ZNF180, DVL3, LHX3, KIR3DL3, GDF11, ZNF695, CADPS, PRKCE, LARP4B, UNC5B, POFUT2, NPFF, MAPKBP1, KIR2DS2, MED14, ZFP36, RPL24,
PTPN12, RCOR3, LGALS13, TMSB10, ZNF480, EFR3B, RASGRF1, CPLANE1, WIZ, NPY2R, PCDHA2, AMOT, PCDHB1, PLA2R1, RPL15, OR2J2, PRKD2, SRRT, FBXO22, SLC10A3, ABCD1, SEMA4F, ALOXE3, RPL12, HRH2,
DDX49, PBX2, RPS27, CHD7, PIK3R4, EHMT2, ZNF335, NOL10, H4C2, RPL7, EEF1G, GNG13, RUNX1, PWP2, CACNA1G, PTDSS2, MTOR, PPP1R3A, GUCY2F, TMEM184B, NRXN3, RPS24, VWA7, RAC2, TRPC7,
PAPOLG, SUPT5H, RYK, CROCC, LZTR1, DCLRE1B, ATXN8OS, NEUROG3, PDS5B, RPL19, NACA, TTLL3, COLGALT1, KCNA3, GFI1B, OSBPL7, MLL4, RPL13A, S1PR5, TACR3, RCVRN, GAB1, HERC2P3, ZZEF1, NR2F6,
STK38, BAZ2B, TPM1, H3C12, PRKAG2, TBC1D22A, MATR3, WNT6, TPT1, LOC100134713, TAF6L, RPL13, SETDB1, EGF, SIRT6, CTDSPL, SBF1, GTPBP1, MAPK4, KIR2DL3, TJAP1, LATS1, COQ8B, CLCN2, CC2D1A,
FBXO42, TMEM161A, INPP5B, LOC441204, KLRA1P, MYO9B, KIR3DX1, RPS4X, OR11A1, UBC, MYO3A, EMC1, IQCK, MYBBP1A, MAP3K7, CCDC82, MYCT1, MPIG6B, ZNF407, YTHDC1, RNF216, NKX2-5, RIF1, PVT1, ZNF112,
KIR3DS1, CDKL5, TECTA, MINK1, H4C5, ZNF408, ZNF221, CLSTN1, PCSK6, PRELID3A, SCARB1, RPS27A, RREB1, H3C1, HES2, RPS13, RPL6, ZNF84, CNOT4, MPP3, EPS15L1, FOXD2, BTN2A3P, RAB6B, KIF25-AS1,
BRWD1, HMHB1, OR2J3, PPIEL, CHRNB4, PTPN14, TNP2, RAB7A, MECP2, ARMCX4, UBA52, POLR1C, RPL37, DYRK1A, RAB3GAP2, KIAA1661, AAK1, TBX21, PYGO1, KIAA0319, DPY19L1P1, OR2B2, OR2F1, NDST2, GABRG3,
SLC5A4, H2AC4, CUL7, SH2B1, RNF25, ZNF813, DPF3, TNFRSF4, SETD4, MAGEC3, PTPN21, AFF2, ALX3, PFN1, PPP6R2, PACC1, TTC22, FRMD4B, VPS13B, H2AC16, LMF2, HSF2BP, DMWD, DOK3, CHERP,
OR12D2, BPY2, PHKA2, ANKRD40, NCR1, GMEB2, TEX13B, MMP2, RARS2, BMP1, PRPF6, SPTBN5, ZNF549, SMARCA4, UQCRB, OR2H1, GPR75, PTPRU, NEUROD4, DHX34, DSTYK, PRKAR1B, SMG6, CYP2U1, XYLB,
HGH1, KCNK15, MAU2, CLTCL1, CHD1, KIR3DL1, HS2ST1, EPB41L4A, KRT83, ZNF14, ARAP2, LOC730227, ST3GAL2, GJA5, KCNC4, GRM8, RPL30, EIF3L, RHBDL1, CPSF4, ZNF614, H4C4, NF1, SNRPC, TAAR3P

Down-regulated or lower (300):
ABCB11, ACRV1, ACTL7B, ADAMTS7, ADCY10, ADGRE3, ADRA1A, ADRA1B, AKAP3, AKAP4, AMELY, ANKS1B, ANP32CP, APAF1, ATG10, ATP6V0A2, ATP8B3, ATXN3, AURKB, AVPR1A, B9D2, BBIP1, BCL2, BLVRA, BMP3,
BNIP1, BORCS8, BUB1, C16orf95, C22orf31, CACNA1I, CACNB2, CAT, CBL, CCDC28A, CCDC70, CCDC9, CCIN, CCNB1, CCR4, CCT8L2, CD101, CDC25C, CENPO, CEP43, CES1P1, CFAP410, CHAF1A, CHRNA6, CHRND,
CHST8, CLSPN, CNGB3, CNR1, CNTRL, COPS6, COQ3, CORT, CR1, CRHR2, CSNK1G1, CSRNP3, CT62, CTAGE1, CYLC1, DDO, DDX28, DDX50, DECR1, DKKL1, DLGAP2, DMC1, DOC2B, DOHH, DUS2,
EBNA1BP2, ECH1, EEF1A1, EFCAB11, ELAC2, ENTPD2, ERC2-IT1, ESR1, ETV1, EVX1, F2RL2, FAM182B, FBXO24, FER1L4, FH, FLJ11292, FOXO4, FOXP3, FSHR, GABARAPL3, GALK2, GALR1, GAPDH, GFER, GGTLC2,
GJA8, GLP1R, GLRX3, GPR32, GRIK2, GRIK4, GRIP1, GRK1, GSN-AS1, GTF2E2, H2BC11, HAND2, HEYL, HFE, HNF4A, HNRNPM, HOXB3, HSD17B10, HSF4, HTR4, HTR6, HTR7, IMPG2, INCENP, INKA2,
INPP1, IRGC, IRS4, ITPK1, JMJD6, KCNA4, KCNAB3, KCNC3, KCNH1, KCNH4, KCNJ5, KCNQ1DN, KDM4D, KIAA0586, KLF17P1, KLHDC2, KLHL36, KRT3, LAMA1, LILRA1, LINC00474, LINC00588, LOC100287483, LOC57399, LOC644450,
LPAR4, LRRC75B, LTK, LYZL6, MAP4K2, MAP7D3, MAPKAPK5-AS1, MBD2, MBOAT7, MCM3, MED18, MED27, MGAT2, MKLN1, MKRN7P, MMP16, MMP25, MPPED1, MRPS2, MS4A2, MTCH2, MYH15, NACA2, NECTIN1, NF2,
NFKBIB, NIN, NKX6-1, NME1, NPFFR1, NT5M, NUDT18, NUDT7, OPRL1, OR7C1, OR7E156P, OR7E19P, P2RX2, PAPPA2, PARD6A, PARP1, PAX3, PCBD1, PCDH1, PCDHB11, PCMT1, PCYT1B, PDE6A, PDK3, PDX1,
PGK2, PHF7, PIN1P1, PIWIL1, PMFBP1, PMVK, POLR3G, POU2F2, POU6F1, PPIA, PRCP, PRKACG, PRM1, PRM2, PRORP, PRPS1L1, PSME2, PTGDR2, PTPRS, PTTG3P, QPCTL, RAI1, RBMXL2, RBPMS, RDH8,
REM1, RER1, RFXAP, RGS7, RHEB, RNF7, ROM1, RPL23AP53, RPL39, RPL41, RPS10, RPS18, RPS23, RPSA, RRAGA, RTF2, S100A5, S100A6, S1PR4, SAP30, SDHC, SEMA6B, SHC3, SIX5, SLC12A4,
SLC18A3, SLC22A13, SLC24A1, SLC25A40, SLITRK2, SLITRK3, SNAPC5, SPG21, SSTR5, SSX3, STX4, SYPL1, TACR1, TAT, TBC1D29P, TBPL1, TCL6, TFDP3, THAP3, TIMELESS, TIMM8A, TLE1, TLL2, TMCO1, TMEM212,
TMEM248, TNP1, TONSL, TOP3A, TRMO, TRPC6, TSKS, TTF2, TULP2, UBE2K, UGDH, ULBP1, USP22, USP29, UST, VDAC3, VIPR2, VSX1, YJU2, ZBTB7C, ZNF280B, ZNF385D, ZNF821, ZPR1, ZXDB
